Gene list: GSE152055_2_v_3_mpc1_mouse
Species: Mus musculus (genes given as human orthologs)
Database: Harmonizome dataset RummaGEO Gene Perturbation Signatures
Description: wt 16 wild type timepoint weeks post knockout mouse heart vs mpc1 ko 8 knockout timepoint weeks post mouse heart (RummaGEO, )
Study: GSE152055
Link: https://rummageo.com/term-search?q=GSE152055
Set type: gene perturbation
Association: gene-gene perturbation associations by differential expression of genes across RNA-seq samples from NCBI GEO
Measurement: gene expression by RNA-seq

Increased expression (1402):
ARHGEF39, SLC45A3, DTNBP1, NEIL1, GTF3C1, GRIN2C, KDELR1, CASKIN2, UBE3B, YKT6, SMPD2, KHSRP, MRPL14, ZSWIM7, FLNA, FRS3, RPL11, PSMD3, LFNG, KIAA0319L, TMEM109, UCKL1, FBH1, SVIL, SELENON,
DDR1, SARDH, LY6E, GPT, ID3, PWP2, TMEM205, FKRP, TCTA, ELOB, COL5A2, SPINDOC, KIF26A, TACR1, FSCN1, MAVS, UQCRQ, WSB2, AKT1S1, TBC1D16, AP1S1, ATP2A3, IQSEC2, COG4, CPT2,
SZRD1, RASIP1, SLC25A11, AQP1, SYNGR1, VASH1, TM2D2, TFEB, CTSA, LRFN4, GLUD1, SDR39U1, LINGO3, KLHDC8A, SIDT2, RHBDF1, CTSD, SYDE1, PFKM, TSPAN4, DHRS7B, HCFC1R1, MMADHC, TSPAN31, COL4A1,
ACTA1, BICDL1, ARHGEF40, RAP1GAP2, SNX21, ATP6V1F, APRT, NID1, HYAL2, ALDOA, SRL, RAB1B, NCDN, NR1H2, PSMB6, CDC42, FAM174B, ATP5MC3, NSMF, SMAGP, DHRS1, COX6B1, HDAC6, KCNK3, DRAP1,
KDM4B, ORMDL3, RPS5, RPL41, MYDGF, MRPL53, FMNL3, BCAT2, USP28, TBC1D9B, NBEAL2, SGTA, KIFC3, COPE, HELZ2, MAPKAPK2, SMARCD3, DNM2, UQCRC1, PYGO2, MAT2B, PGAM2, MUS81, MLYCD, TNFRSF1A,
R3HDM4, TMEM150A, PLPBP, MRPS16, RAD23A, NDUFAF3, SLC25A39, TESK1, SLC29A1, FBXW8, FBXO40, DDOST, TMEM176B, NRBP1, GABARAP, MFHAS1, MAP2K2, ZBTB7B, RETREG3, NOTCH4, SLC12A7, BRK1, COPS7A, TSPAN9, UNC5B,
SMCO1, PHB1, FIS1, RANBP3, WTIP, EXTL1, COL1A2, ZNF593, TOLLIP, COL6A2, SCARF1, SEMA3F, ELAC2, DCHS1, PTGDS, SDC3, ATP5MC1, PSMB10, RHOT2, PGAM5, MCAM, PLEKHB2, VEGFB, SAMM50, ATXN7L3,
DEXI, MAP3K10, TIMM13, AKAP1, ATP9A, PARP3, PDGFB, RNH1, MRPL38, CD81, CDS2, PKDCC, BABAM2, C1QTNF5, ARVCF, MPC2, MYO18B, DNPEP, ATP13A2, TRPT1, FTL, PIM3, IFRD2, FOXRED1, TRIR,
DDAH2, ATP6AP1, DNAJA3, CTSB, DDT, MYO1C, ASB2, RPS16, KIF1C, NDUFA7, ABI3, LTBP4, ACOT7, ATF5, TLE5, PPP6R1, RPL19, FAM131A, KIAA2013, NCOA4, H2AZ1, HEXA, C8orf82, NID2, RCC1L,
PANK4, DPP3, NTNG2, EFHD2, CSF1R, TPI1, PRKAG1, PRKCSH, MAN2B2, MAP2K3, NHERF2, TMEM160, MAP2K7, TSPAN7, FLAD1, NDUFC2, MVP, USP20, RANGRF, SMPX, SLC35F6, C19orf53, CTBP1, RPL35, BDH1,
PET100, RASL11B, TGM2, MRPS12, CHID1, ACO2, GIPC1, RPL13, EIF2B4, FBXL6, PLXND1, PLCG1, KCNIP2, NR0B2, MICAL2, ZNRF1, C11orf68, ACTC1, GALT, ABCA2, TMEM222, PNPO, DCTN2, PPP6R2, ITGA7,
NPPB, RPS6KA2, JADE2, IP6K1, MPI, RXRB, SLC4A3, NFS1, SYK, PKM, GLMP, MTOR, OPLAH, GOT1, WBP2, DGKZ, RPL27A, PRNP, CARHSP1, S100A1, DHRS3, AGPAT2, MRPS34, ESAM, MIF,
ATP1A1, FBXW5, ABCB8, KPTN, ANO8, PAPLN, TNPO2, CKM, ITM2C, NREP, RPS3, SLC2A8, PTGES2, SLC20A2, NOP53, TMX2, RNF5, WDR1, ASB8, LDHA, COX6A1, RNPEP, PLEKHH3, GBA2, ADAMTSL4,
MCRIP2, GTPBP2, RAPGEF3, NDUFB11, MPRIP, ATG4D, INPP5D, COXFA4, EIF3D, USHBP1, PYGB, LLGL1, RPS18, PRR13, GYG1, AP2B1, COL4A2, TMEM43, ZC3H11A, NQO1, RHOJ, AGTRAP, BSDC1, ARF5, ZER1,
ADIPOR1, GPN2, TMBIM6, RAPGEF1, ARHGEF10L, KLHDC3, PRDX3, SYNGR2, VARS2, AHCY, MGST3, ALKBH5, ANTKMT, HIP1R, TMEM165, DUSP3, HMGCL, NPR2, RNF166, GEMIN5, PLXNB2, POLG, TMEM184B, N4BP3, GRB10,
KCNJ8, MAP4K2, OGDH, ZDHHC5, THAP11, RNF114, EPN3, ATG9A, RPL7A, CTNNBIP1, PSMC4, BST2, FBXW4, ARAP1, WDR18, CRTAP, NIT1, ECSIT, HFE, TMED4, MPND, TMSB10, DRG2, AGFG2, TYK2,
SH2B1, BTBD3, PPP2R5B, P3H4, TIMM50, SEMA3B, TOMM40, RASL10B, PACSIN2, URGCP, LAMTOR1, SH2D3C, GPX4, ENTREP1, SEC14L1, TMEM259, NCLN, RHOQ, GADD45GIP1, PHF23, PPP1R3D, GTF2H4, DENND4B, ARSA, GPAA1,
TMEM59, PLPP3, NDUFA3, RXRG, PSKH1, BPHL, ERCC1, GPR107, HIC1, EHD1, TUBB2A, RPLP1, RPL28, ATP5MJ, NDUFS7, ADSS1, IL11RA, TMA7, CYB5R1, KLC4, PRCC, MRPS24, TRABD, SLC41A3, SMOC2,
KCTD10, SNRPA, APLNR, BCKDHA, EPPK1, ENSA, FABP5, SLC39A3, H3C13, MAP1LC3A, NDUFAB1, SMUG1, EIF3K, UBL7, DCXR, FN3K, SLC25A12, PEF1, CSTB, NELFB, PLOD3, RAF1, DNLZ, PTGES3L, U2AF2,
CD300LG, CIAO3, EIF3B, OAZ2, ADAMTSL2, PKIG, PEX26, GRK2, SNRPB, MAP2K1, SLC18A1, RNPEPL1, TRAPPC1, MRPL45, GRN, CUEDC2, ABHD14A, TMED9, CPNE1, METRN, TMEM38A, COX15, RPP21, STARD8, YIPF3,
ATRAID, GOT2, BOLA1, ABTB2, SCN4B, A1CF, RTN4IP1, TLN1, PHOSPHO1, TUFM, ABHD16A, MRPL4, MXD4, MAN2C1, ECHDC3, FAM78A, CAVIN1, DNAJA4, PDHB, CERS2, SLC35H1, COX10, PTTG1, GMPR, PEX19,
NOP10, CENPA, ILF2, IDH3A, LEPROT, SMIM12, NLRX1, GGA1, CHCHD2, COMT, SNX8, FBLIM1, RPL10A, TCIRG1, SDHC, C5orf15, PLXNB1, TMED1, PIGQ, CCDC85B, CERK, ERF, JAK3, SMOX, MRPS18A,
ITPRIPL2, CS, SEMA6B, PEAR1, PPM1F, ATP6V0C, TMEM129, CD2BP2, UQCRFS1, ABHD5, AARS2, PRDX5, ZFPL1, NDUFB6, QSOX1, TMEM201, RPS6, PLD2, ATF6B, FASTKD4, KLHL22, TMEM161A, CMTM3, SLC48A1, RPS6KA4,
MAF1, TMEM25, GPR137, DHRS7C, TMCC2, SLC39A7, LAMTOR4, ACSS2, GARS1, TMEM250, NDUFAF8, AURKB, RAB5C, IFNGR1, ISLR, IPO4, COQ10A, LRRC14B, DOLK, PPTC7, OBSCN, MOV10L1, SPRYD4, ATP5PO, LGALS1,
LGALS3BP, POLR2F, COL5A1, TRIM28, APBA3, RPL29, PAFAH2, COL3A1, SERPING1, TMEM141, EXTL3, MAPT, MAP3K11, NABP1, ZNF219, PIP4K2C, MED29, HADH, PSAP, STRN4, PERM1, LDB3, LZTS2, H1-2, MCRS1,
PTP4A3, PGM1, PPP1R14B, RILPL1, MEGF8, MRPL12, REPIN1, ALKBH3, TSC22D1, HMGA1, PDGFRB, COX5B, PYGM, GATA4, DYRK1B, WFS1, AKR7A2, RNF10, TSSC4, RPL31, S100A16, JUP, CMTR1, SMIM20, CDC42EP1,
SGCA, EVI5L, GORASP1, TPST2, INTS3, ST6GALNAC6, COL1A1, GIT1, SPSB3, IFI35, UBA7, MYBPC3, COL16A1, QDPR, PPM1J, PSMB5, BANF1, JUND, KREMEN1, RABAC1, ATP6V1B2, TPRG1L, HDAC7, UBA1, PCOLCE,
C19orf12, FBLN2, SURF4, ATP6V0B, SUSD6, THTPA, NDUFA2, SFT2D1, KEAP1, DAB2IP, RHOC, TWF2, TUBB, NOTCH3, SEMA7A, PSMB2, KIAA1614, AP2A1, NDUFS4, COQ9, KCNJ11, NDRG4, VAMP8, KRABD3, UBQLN4,
FAM234B, TREX1, RAB20, RPS10, TAX1BP3, NOS3, TINAGL1, BCL2L13, CTSF, TCAP, CLCN7, DMWD, ATP5F1E, BLOC1S1, MYADML2, PFKL, SPTAN1, DOK4, SLC27A1, GNA12, ATP6V0D1, GPIHBP1, KCTD17, RAB11FIP5, MDH2,
IGSF1, SLC35E4, APBB1, CUL9, COX5A, ST3GAL3, TRAPPC3, KLHL26, PSMB3, ENDOG, RPL24, PCIF1, MRPS11, SLC25A10, IFT122, COL4A5, PPP1R37, FLNB, GRPEL1, COL8A1, ALKBH7, VPS52, TNFAIP1, ITGB5, EIF5A,
SBK1, GLG1, PTDSS1, SH3TC1, UQCR11, GRK6, ECHS1, FDXR, MYL3, VCL, GUCD1, MAD2L1BP, MSRB1, TXN, DCAKD, TNNC1, GLRX5, NECAP2, GPR108, PLEKHO1, RPL9, CRIP1, PPP1R16A, ATOX1, RHOB,
PUF60, GYS1, ADPRH, ADAMTS2, BAG6, BRAT1, CYB561, UBE2M, EPOR, EGLN2, ILRUN, RPL15, POLRMT, ATP13A1, BBLN, CENPB, ENO3, TXN2, TOM1L2, LIMS2, STAT6, AAR2, TAPBP, MRPS27, USP5,
RPS11, ARL2, G6PC3, STAB1, ACOX3, LRIG1, RORC, FHL2, PKD1, PPT2, OAZ1, FKBP8, TNFRSF12A, PSMB4, DOK7, SLC25A4, VASP, ACTR1B, CKAP4, RPS2, COL5A3, TPRA1, ATP5F1A, FAM53A, COPS9,
FMC1, RNF167, AUP1, FITM1, MCRIP1, SNX17, NAPA, EGFL7, MGAT1, TRIM72, ZNHIT2, COQ8A, ARHGAP27, PEX6, VAMP5, CDC42EP4, ADCK1, CUL7, C1orf198, MMP15, CYGB, MRPL10, WWP2, VPS51, STRIP1,
HOMER3, ICMT, PDE2A, SLC7A6, PTTG1IP, RBCK1, ZDHHC7, PPP2R1A, ARFGAP2, COXFA4L2, SH3PXD2A, MFSD12, EIF4H, NRTN, SLC12A4, PBXIP1, TMEM229B, EVA1B, MIGA2, CDH5, DEF8, MCF2L, AP1B1, PRXL2B, ETHE1,
TMEM132A, RAP1GAP, SPPL3, TMEM115, ALPL, KCNG4, ARHGEF25, GOLGA7, SAMD1, GOSR2, DHRS11, LMAN1L, VTN, COX11, TESC, PHLDB1, FUOM, GGA2, MIEF2, ZNF768, HIF1AN, STARD7, RPL8, SEPHS2, ACSF3,
ACADS, TOM1, GPD1L, AKT1, LAMC1, FEM1A, SQSTM1, KLHL21, SCRIB, IPO13, COX19, FDX1, POLDIP2, ADSL, CHPF2, MCAT, COQ6, EMC1, SCYL1, COPS8, PHB2, PDLIM7, ACTN2, CSTF1, RPS6KA1,
TSEN34, YIF1B, GPX1, C19orf25, PACSIN3, RUSC1, FCGRT, DMAC2, TSC22D4, CUTA, CTNNB1, NDUFB4, PGAP4, TMEM143, BCKDK, DYSF, LIMD1, TOMM40L, LIMK2, PEBP1, B3GALNT2, FXYD1, ESR1, ELP5, ALAD,
MB, GRINA, ALAS1, POFUT2, UNC45B, MAZ, SPARC, ACAD11, UNC119B, NDUFC1, RGP1, PHC2, CAV3, PLCD1, SERPINH1, SCAMP2, LARGE1, ATP5F1D, MTFP1, STAP2, GPR153, BAP1, DGCR2, MAU2, MGLL,
TMEM214, PTPA, MICOS13, PDLIM5, FASTK, EMC6, RBM42, ATP5ME, DHX32, PEX14, JPT1, APEH, C12orf57, CDK16, ACACB, PPP1R12C, SHANK3, FSTL1, TECR, VPS28, AIFM2, GALNT2, MKNK2, CYSTM1, PMM1,
LUM, MRPL2, COG2, SPNS1, NPLOC4, CD34, BTBD2, AVPI1, TBC1D22A, ADAM15, PCBP4, NDUFS8, COMMD4, CASTOR1, PLPP1, STK40, CRYAB, CYB561A3, RNF187, ADGRA2, LYPLA2, LMF1, SMYD1, TRIM54, MRPL28,
TRIM35, FIBP, SMPD1, PAQR4, PGAP2, MVB12A, CIROZ, CA14, RAMP2, POLL, ZBTB47, ARF6, LMCD1, TAB1, CDK10, POLR3A, RGS3, THRA, COX7A2, RCN3, PTPRS, ROBO4, MAEA, PDRG1, WBP1,
DFFA, SDHB, DIPK1B, MRPL44, MIEN1, TAF1C, UBAC1, AP2M1, PNKD, ABCD1, AXL, ALDH1B1, DVL1, FADS3, CARD10, FAU, SMG5, TIE1, FBXO31, NUDT19, DERL1, MAN2B1, SNAP47, OTUB1, FBXL15,
GAS6, CSPG4, IGFBP7, NKIRAS2, USP19, CHTOP, CPE, ESRRA, COL6A1, AP1M1, TMEM94, RRP12, TNIP1, NCAPH2, GAPDH, MRC2, PPP1R3F, ATOSB, NDUFB8, CCND3, ROM1, PHYH, PRDX1, HINT1, PLD3,
GSTO1, AMFR, DCAF7, LRP10, ZNF771, PXN, SDCBP, IBA57, MTFR1L, GLB1, PEX5, RPL18, ATG4B, AGRN, SLC44A2, BSG, ADPRS, ARHGAP1, MGRN1, SLC25A5, RCSD1, PLOD1, PRMT1, LMAN2, GEMIN7,
ILK, ERI3, C1QC, CHPF, YIF1A, TBC1D20, PHYHD1, GNGT2, EHBP1L1, PTOV1, BLTP3A, EMC3, SCAP, PPP1CA, CLUH, CCAR2, INPPL1, LLGL2, GRHPR, SLC35B2, MLF2, LRP1, NKX2-5, INKA1, HTRA3,
OBSL1, MYH9, ANGPTL4, PPIA, UQCRH, DNAJB5, CTDSP1, MRPL37, CDIP1, TMEM134, PALD1, PISD, AGPAT1, ANKS1A, CLPP, RPS15, MTCH1, TM9SF1, CDIPT, MROH1, CPSF1, CD151, SCAND1, VIM, CYC1,
ASB10, MOV10, SELENOW, DAP3, CUEDC1, EEF2, FZR1, CPT1B, SARAF, TAGLN2, MTHFR, MAPK3, SH3GLB2, PLIN3, BOP1, OGFR, MAGED1, ERLN, EHMT2, NDUFB7, HSPB2, AGAP3, RPS9, UQCR10, CAVIN3,
H3C1, BCAM, RUBCN, LEMD2, ABHD4, NINJ1, RPS14, MAPK8IP3, ICAM2, SLC33A2, TP53I11, OXA1L, ANXA2, UBE2S, SLC38A10, LOXL1, SERHL2, DYNC1H1, SLC25A3, CDC34, PGK1, HJV, COX8A, TP53INP2, SMURF1,
SIPA1, AKR1A1, UQCC1, MIB2, SLC27A4, GPC1, TECPR1, ARAP3, PARL, RPS27A, HSPB7, PLIN5, EXT2, RPS28, TMEM88, PLPP7, DES, TUSC2, PNPLA2, SOX18, RNASET2, RNASEH2C, UFC1, NDUFV3, HIGD2A,
TRAPPC10, RPL37A, KLHL30, TCN2, CTDSP2, RACK1, FBN1, ABCA7, ANAPC2, ALS2CL, KLC2, NUDT22, WARS1, ANKRD23, COL6A3, TARBP2, ENTPD2, STK25, ADIPOR2, PCSK6, PCYT2, MFGE8, RHOG, EPHB4, ATP5F1B,
ACTR1A, PEA15, RAB31, DGAT2, DDA1, XYLT2, DDX56, RPS19, RPS29, UBL5, NDUFA11, MAPK14, HK2, DTX3, MRPS26, LRRC20, ADAMTSL5, TMEM147, GNB2, ARHGDIA, HDAC11, LPIN1, OPA3, SDHD, TOMM5,
ZDHHC8, DPM2, SLC2A4, TNXB, MYO9B, ST6GALNAC4, CORO1B, INSYN1, FAM234A, ROMO1, VPS37C, SBF1, NDUFA10, SMARCAL1, RPL27, SNX15, ATP5MF, MDH1, POMGNT1, SUGP2, MAGIX, FLII, ARHGEF1, KYAT1, ABHD17A,
AP2S1, MARCHF2, RGS12, EIF3F, CRELD1, MMP2, RGL2, MRPL36, ATP5MG, PIGS, SVEP1, JOSD2, ACVRL1, USE1, SSR2, PSME2, COX7C, SUN2, PGLS, TCF25, PPIF, GNPAT, EMILIN1, GTPBP6, TMUB2,
POPDC2, MED24, AK1, APH1A, COL15A1, ABCB10, LYNX1, SHC1, ARRB1, LRRC41, FEZ2, H6PD, NDUFV2, SNTA1, NDFIP1, GAA, SSBP4, CNOT12, MYL6, EPHB6, SLC23A2, CHMP1A, RPS8, DNAJB2, AKR1B1,
CSNK1D, JPH2, ACADVL, SEMA3G, HSPB1, ARL2BP, GPSM1, SMIM5, NDUFA13, KLF15, LTBR, CISD3, RANGAP1, MIER2, HTRA2, FLNC, CKB, NR2F6, PLAT, KANK3, ADGRE5, TSPO, SPPL2B, CSRP3, EPS8L1,
ADAR, HSPB8

Decreased expression (517):
ST13, POLR3H, NEDD4, TENM1, AKAP8, ABCE1, TXLNG, SLC35A3, CASP8AP2, PSMC1, ARID4A, C4orf33, TAF15, DKC1, SRSF1, ATRX, LRPPRC, RGS13, COBLL1, BRD4, PRRC2C, AP1S2, SERINC1, NOPCHAP1, PHF3,
KHDRBS1, SUPT16H, RWDD1, PNPLA8, SLTM, RAPH1, PCNP, DMD, HDIP1, PCMTD1, USP8, ANP32A, KMT2E, KBTBD12, RAB11FIP2, MMP12, PRP4K, TSPYL2, UBE3A, DOK6, PNN, MAPK1IP1L, PSIP1, ATR, SMIM8,
ASH1L, EFEMP1, NIPBL, ZNF23, DNAJA1, GABRB3, NR1D2, CHD1, MED13, PHF10, GATA6, CEBPZ, TRA2B, SSBP1, KCNJ3, EEA1, FUS, OSGEPL1, RNPC3, MPC1, PRPF40A, COX6C, SPOPL, AZIN1, HRC,
TJP1, WAC, NTRK3, ECPAS, JMJD1C, CD80, CUL3, ATP6V1D, HNRNPR, RBM26, NR4A2, MEF2A, SLU7, HNRNPA3, DPM1, USP53, MAP7D2, MMUT, FAM177A1, CCDC158, ZBTB35, MEF2C, TOPORS, DRC8, ZNF292,
DEK, VIT, CACNA2D1, FILIP1L, ROCK1, LRRFIP2, IWS1, SNX4, TAB2, GFPT2, ASDURF, AP1S3, USP34, VPS26A, STX12, PRXL2A, TLK1, KMT5B, ZNF638, COX16, SLK, CFAP68, ANKHD1, DAAM1, DDRGK1,
RAB14, SRSF11, HAND2, ANKRD17, GKAP1, RB1CC1, SBNO1, ARFGEF1, YBX3, CDC73, MIER3, ZMAT1, LRIF1, NEK7, CCPG1, WASL, ROCK2, BTF3, PURA, CEP128, PPIL4, LRRC39, PRXL2C, UBE2R2, MTREX,
RNF130, SEPTIN7, ZNF800, SLC25A40, PDS5B, SAFB2, CNGA1, PUM3, CCAR1, SYNCRIP, FBXO11, DBT, FGD4, PPP4R2, UFSP2, CHPT1, QSER1, ZBTB10, STXBP3, XPO1, UPF3B, CCDC47, CHD2, MAP3K20, SSPN,
PPAT, RIF1, CFL2, HDAC1, LARP1B, LAMP2, MRPL1, CSDE1, NPM1, MGA, HLTF, FMR1, SPOP, CLCN4, SEC62, CCDC66, FOXC1, CENPF, NUFIP2, NRDC, MSL2, RSBN1L, CACNA1E, SMC3, KRCC1,
SSB, YBX1, ZNF831, AKAP7, SEC63, OTUD6B, NASP, CHCHD3, IRF2BP2, BCLAF1, TRA2A, RAB2A, NEXN, FABP3, NUCLEOLIN, NEBL, NDUFS6, ERLEC1, THOC1, USP9X, SRSF10, ATP2B1, RSU1, LIN7C, SPEN,
DNAJC1, CLK1, MBNL1, KLF6, VMA21, TRMT10C, PTPN2, AKAP9, LUC7L, UQCRB, NSRP1, JADE1, WDR31, UBN2, DDX5, TPR, RPF2, LUC7L2, COX20, HMGB1, CACYBP, CEP85L, DHX15, REXO2, DNAJC21,
MSI2, UBAP2L, POLR2M, RBM25, DLG1, TXLNB, CNBP, C8orf89, BRD10, STRN3, KIF3A, NAA15, NUDT4, LYAR, ZBTB20, PPP1R12A, CD3D, TMEM170B, CPSF6, BLTP1, AP3S1, ARMCX5, KTN1, TET2, DHDH,
CIBAR1, AGTPBP1, ZBTB44, TRDN, ZNF280D, C6orf62, CDK13, NEMF, DLD, DNAJC3, SRGN, SMARCA5, FUBP1, NUDT14, GRK4, SLC5A3, SRCAP, CCDC186, EPC2, RANBP2, CNTN5, SERBP1, PHF14, PPP1R2, GOLGA4,
CANX, INHBA, HSP90B1, ZFR, PDIA3, PHACTR2, RBM39, PAIP1, SRSF5, YWHAE, LUC7L3, RERE, ZFP36L2, CTNND2, GOLGA5, GCC2, CHD6, ARHGAP12, CEP290, GABPA, DROSHA, IFT81, PPIG, MTR, ERGIC2,
HNRNPDL, ALDH6A1, R3HDM1, DDX46, CDKN2AIP, FOXJ3, MC3R, SMC1A, SFR1, TRIP11, PRG4, CALR, MORC3, SNAP23, PABPC1, CETN3, RPS6KB1, RBM5, PTBP2, UBE2D3, CREBRF, VLDLR, TLK2, PRLR, SRRM1,
BMP3, C14orf132, ZC3H13, ZFP62, PHF20L1, BNIP2, DSG2, TOP1, ZUP1, ARL8B, ZNF644, MUC4, MPHOSPH10, KIZ, MYOM2, NFAT5, RSRC2, CNOT4, PPM1K, IK, ATP5MK, TFPI, TOP2B, EAPP, ZNF106,
ABCC9, CREB1, SMCHD1, MAP4K4, KCNV2, HOOK3, SYT11, YTHDC1, ZNF326, CRIM1, ZBTB1, CEP162, APPL2, UVSSA, NAP1L1, CCDC34, PAN3, PPP2R2A, BOD1L1, CHORDC1, YOD1, CFAP61, CACNB2, UPF2, HAUS3,
ATAD2B, ANKRD12, IGIP, MICOS10, DLX6, TMEM182, WDR43, DSPP, ARID4B, NCOR1, CWF19L2, BNIP3L, SELENOT, TUT4, QKI, SIK1, THOC2, PSMA4, YLPM1, PCM1, RBFOX1, R3HDM2, CCDC141, CNOT2, SMC6,
NFIB, HNRNPU, DNTTIP2, USP15, DYNLT3, SFRP4, UBR3, NDUFS5, SYF2, EPHA5, TRPM7, FCHO2, VDAC2, TCAIM, GATAD1, NOP58, ZHX1, RIMBP2, ACADSB, THAP12, U2SURP, SHLD1, DMTF1, UCHL5, WAPL,
UBE2N, APPL1, MEIS1, B2M, LPL, MALT1, SFPQ, NTRK2, PKN1, SMIM10L1, SUCLA2, RIC8B, PHC3, TMEM184C, BMPR1A, RNF20, DCP1B, PNRC1, BPTF, RETREG1, HNRNPH2, MCL1, ODAD1, SEM1, RANBP1,
NBN, MATR3, LARP7, EIF5B, CPEB4, NOCT, CEP350, ZNF407, PNISR, GNL2, NOP14, ESF1, IDH3B, WNK1, MYOZ2, NAMPT, BDP1, FXR1, ARCN1, BMPR2, RTF1, HMGN5, CEP70, DNAJC15, FIP1L1,
TCERG1, DDX10, TRAF5, SENP6, TMEM72, TANK, MEOX2, PPP1R3A, OTUD1, UBXN1, ZNF146, HDDC3, HSPA4, PRPF39, ACADL, RP9, HNRNPH1
